AZD-8055_CFPAC-1
Homo sapiens, Harmonizome dataset Tahoe Therapeutics Tahoe 100M Perturbation Atlas

AZD-8055 perturbation in CFPAC-1 cell line (Tahoe Therapeutics)

Set type: drug perturbation
Association: gene-drug perturbation associations by differential expression of gene following drug perturbation
Measurement: gene expression by RNA-seq

Increased expression (100):
ITGA2, SAMD4A, BACE2, SMAD3, MACF1, KRT19, LAMC2, PITPNC1, APLP2, FNDC3B, SPTBN1, ARHGAP5, NRG3, LAMB3, HIVEP2, ZSWIM6, APP, PPARD, IGF2BP2, DOCK5, NDRG1, LAMA4, DCBLD2, AGAP1, CDCP1,
SGMS2, RAI14, MCL1, MYO1E, CAMK1D, NRG1, VEGFA, TBC1D8, CMIP, HMGA1, GOLGB1, APOL1, SLC5A3, PLEC, PATJ, CEMIP, AHNAK2, WWTR1, THSD4, RAPGEF2, SEPTIN9, FAM3C, MAP4K4, DTNA, SVIL,
DSG2, FAM107B, NALF1, ABL2, NAV2, HMGA2, FHIP1A, PRKCA, NPAS2, PARD3, MYH9, BCAR3, ESYT2, ANO6, TGM2, ETS1, PFKFB3, DSPP, CLTC, NRIP1, SHANK2, NUMB, ITGA3, MAML2, HDAC9,
GULP1, STC1, LRRFIP1, TNIP1, GBE1, VMP1, BARX2, MTSS1, SGPP2, TMEM51, ALCAM, ST3GAL1, RAB7A, NR3C1, ERN1, AKAP13, CSNK1A1, ABTB2, CRIM1, ARHGAP26, SERPINA1, ARIH1, MAST4, MYO5B, SERPINB1

Decreased expression (100):
- PTMA (prothymosin alpha)
- TMSB10 (thymosin beta 10)
- HSPA5 (heat shock protein family A (Hsp70) member 5)
- HIF1A (hypoxia inducible factor 1 subunit alpha)
- FTL (ferritin light chain)
- TSC22D2 (TSC22 domain family member 2)
- HSP90B1 (heat shock protein 90 beta family member 1)
- NAMPT (nicotinamide phosphoribosyltransferase)
- WSB1 (WD repeat and SOCS box containing 1)
- GAPDH (glyceraldehyde-3-phosphate dehydrogenase)
- FGB (fibrinogen beta chain)
- NPEPPS (aminopeptidase puromycin sensitive)
- CP (ceruloplasmin)
- TOP2A (DNA topoisomerase II alpha)
- VIM (vimentin)
- PGK1 (phosphoglycerate kinase 1)
- RBPJ (recombination signal binding protein for immunoglobulin kappa J region)
- SYNE2 (spectrin repeat containing nuclear envelope protein 2)
- FAM162A (family with sequence similarity 162 member A)
- MT1X (metallothionein 1X)
- TPT1 (tumor protein, translationally-controlled 1)
- RPL35A (ribosomal protein L35a)
- ATP1B1 (ATPase Na+/K+ transporting subunit beta 1)
- ANXA2 (annexin A2)
- IFIT2 (interferon induced protein with tetratricopeptide repeats 2)
- MMP7 (matrix metallopeptidase 7)
- STRN3 (striatin 3)
- MUC4 (mucin 4, cell surface associated)
- IER3 (immediate early response 3)
- USP3 (ubiquitin specific peptidase 3)
- RTN4 (reticulon 4)
- ZNF292 (zinc finger protein 292)
- RHEX (regulator of hemoglobinization and erythroid cell expansion)
- TNFAIP2 (TNF alpha induced protein 2)
- SCD (stearoyl-CoA desaturase)
- CD47 (CD47 molecule)
- UGCG (UDP-glucose ceramide glucosyltransferase)
- RPLP1 (ribosomal protein lateral stalk subunit P1)
- F3 (coagulation factor III, tissue factor)
- GBP2 (guanylate binding protein 2)
- TMEM123 (transmembrane protein 123)
- SOX4 (SRY-box transcription factor 4)
- GNAS (GNAS complex locus)
- IFI16 (interferon gamma inducible protein 16)
- CXCL8 (C-X-C motif chemokine ligand 8)
- CD2AP (CD2 associated protein)
- ACTG1 (actin gamma 1)
- FLNB (filamin B)
- FAM13A (family with sequence similarity 13 member A)
- RPL23 (ribosomal protein L23)
- RPS6 (ribosomal protein S6)
- NUCKS1 (nuclear casein kinase and cyclin dependent kinase substrate 1)
- GARS1 (glycyl-tRNA synthetase 1)
- RPS8 (ribosomal protein S8)
- IGFBP3 (insulin like growth factor binding protein 3)
- IFIT3 (interferon induced protein with tetratricopeptide repeats 3)
- WDR45B (WD repeat domain 45B)
- RPL11 (ribosomal protein L11)
- MKI67 (marker of proliferation Ki-67)
- SEMA4B (semaphorin 4B)
- UBE2D3 (ubiquitin conjugating enzyme E2 D3)
- ARL6IP1 (ARL6 interacting reticulophagy regulator 1)
- PDIA3 (protein disulfide isomerase family A member 3)
- PTTG1IP (PTTG1 interacting protein)
- HLA-B (major histocompatibility complex, class I, B)
- ELF3 (E74 like ETS transcription factor 3)
- KMT2E (lysine methyltransferase 2E (inactive))
- GPRC5A (G protein-coupled receptor class C group 5 member A)
- OGA (O-GlcNAcase)
- KDM3A (lysine demethylase 3A)
- RAB6A (RAB6A, member RAS oncogene family)
- TRIO (trio Rho guanine nucleotide exchange factor)
- BCAT1 (branched chain amino acid transaminase 1)
- COXFA4L3 (cytochrome c oxidase associated subunit FA4L3)
- RPL37A (ribosomal protein L37a)
- SLC25A36 (solute carrier family 25 member 36)
- RPS3 (ribosomal protein S3)
- RPS24 (ribosomal protein S24)
- RPS29 (ribosomal protein S29)
- HILPDA (hypoxia inducible lipid droplet associated)
- INSIG1 (insulin induced gene 1)
- WWC1 (WW and C2 domain containing 1)
- RAB1A (RAB1A, member RAS oncogene family)
- TBL1XR1 (TBL1X/Y related 1)
- CALR (calreticulin)
- RPLP0 (ribosomal protein lateral stalk subunit P0)
- RBM39 (RNA binding motif protein 39)
- RPL19 (ribosomal protein L19)
- NNMT (nicotinamide N-methyltransferase)
- STAT3 (signal transducer and activator of transcription 3)
- ZMYND8 (zinc finger MYND-type containing 8)
- KPNB1 (karyopherin subunit beta 1)
- MACC1 (MET transcriptional regulator MACC1)
- MT2A (metallothionein 2A)
- TUBB (tubulin beta class I)
- SLC38A1 (solute carrier family 38 member 1)
- CLINT1 (clathrin interactor 1)
- KYNU (kynureninase)
- ADAM9 (ADAM metallopeptidase domain 9)
- ARID4B (AT-rich interaction domain 4B)
